# estradiol-6968

Organism: Homo sapiens
Source: Harmonizome dataset CMAP Signatures of Differentially Expressed Genes for Small Molecules
Set type: small molecule perturbation
Association: gene-small molecule associations by differential expression of gene following small molecule perturbation
Measurement: gene expression by microarray

Increased expression (97):
- ABL2 (ABL proto-oncogene 2, non-receptor tyrosine kinase)
- ACAD10 (acyl-CoA dehydrogenase family member 10)
- AGPAT3 (1-acylglycerol-3-phosphate O-acyltransferase 3)
- ANKRD36 (ankyrin repeat domain 36)
- ATP11B (ATPase phospholipid transporting 11B (putative))
- B9D1 (B9 domain containing 1)
- BCAN (brevican)
- BLTP1 (bridge-like lipid transfer protein family member 1)
- BMP1 (bone morphogenetic protein 1)
- CASP2 (caspase 2)
- CCDC121 (coiled-coil domain containing 121)
- CD79B (CD79b molecule)
- CLEC3B (C-type lectin domain family 3 member B)
- CTIF (cap binding complex dependent translation initiation factor)
- DESI2 (desumoylating isopeptidase 2)
- DOK1 (docking protein 1)
- DSCAM (DS cell adhesion molecule)
- DSTYK (dual serine/threonine and tyrosine protein kinase)
- DVL2 (dishevelled segment polarity protein 2)
- DYRK3 (dual specificity tyrosine phosphorylation regulated kinase 3)
- EGR3 (early growth response 3)
- EMP1 (epithelial membrane protein 1)
- EPOR (erythropoietin receptor)
- ERAP1 (endoplasmic reticulum aminopeptidase 1)
- FBXL2 (F-box and leucine rich repeat protein 2)
- FGFR4 (fibroblast growth factor receptor 4)
- FHL1 (four and a half LIM domains 1)
- FNDC3A (fibronectin type III domain containing 3A)
- GAD1 (glutamate decarboxylase 1)
- GNG7 (G protein subunit gamma 7)
- GOLGA8A (golgin A8 family member A)
- GPR87 (G protein-coupled receptor 87)
- GYG2 (glycogenin 2)
- H2BC11 (H2B clustered histone 11)
- H4C6 (H4 clustered histone 6)
- HERC6 (HECT and RLD domain containing E3 ubiquitin protein ligase family member 6)
- HLA-E (major histocompatibility complex, class I, E)
- HYAL3 (hyaluronidase 3)
- IFT54 (intraflagellar transport 54)
- IGFBP3 (insulin like growth factor binding protein 3)
- IGFBP5 (insulin like growth factor binding protein 5)
- IL27RA (interleukin 27 receptor subunit alpha)
- INPP5B (inositol polyphosphate-5-phosphatase B)
- KYAT1 (kynurenine aminotransferase 1)
- LMO4 (LIM domain only 4)
- MAP3K1 (mitogen-activated protein kinase kinase kinase 1)
- MAP3K12 (mitogen-activated protein kinase kinase kinase 12)
- MAPK13 (mitogen-activated protein kinase 13)
- MBD3 (methyl-CpG binding domain protein 3)
- MBTD1 (mbt domain containing 1)
- MCF2L (MCF.2 cell line derived transforming sequence like)
- MED25 (mediator complex subunit 25)
- MLX (MAX dimerization protein MLX)
- MMP16 (matrix metallopeptidase 16)
- MRPS12 (mitochondrial ribosomal protein S12)
- MSL3 (MSL complex subunit 3)
- NAV2 (neuron navigator 2)
- OAS3 (2'-5'-oligoadenylate synthetase 3)
- OGFOD2 (2-oxoglutarate and iron dependent oxygenase domain containing 2)
- PDE12 (phosphodiesterase 12)
- PHF3 (PHD finger protein 3)
- PIP (prolactin induced protein)
- PLCB3 (phospholipase C beta 3)
- PPM1F (protein phosphatase, Mg2+/Mn2+ dependent 1F)
- PRDX2 (peroxiredoxin 2)
- PRMT7 (protein arginine methyltransferase 7)
- PTPN2 (protein tyrosine phosphatase non-receptor type 2)
- QKI (QKI, KH domain containing RNA binding)
- QTMAN (queuosine-tRNA mannosyltransferase)
- RAB3IL1 (RAB3A interacting protein like 1)
- RNASEH2B (ribonuclease H2 subunit B)
- RPL10L (ribosomal protein L10 like)
- RYR2 (ryanodine receptor 2)
- SCAPER (S-phase cyclin A associated protein in the ER)
- SCD5 (stearoyl-CoA desaturase 5)
- SCGB2A2 (secretoglobin family 2A member 2)
- SCN11A (sodium voltage-gated channel alpha subunit 11)
- SLC22A4 (solute carrier family 22 member 4)
- SLC7A8 (solute carrier family 7 member 8)
- SMAD1 (SMAD family member 1)
- SNX13 (sorting nexin 13)
- TADA2A (transcriptional adaptor 2A)
- TBX19 (T-box transcription factor 19)
- TIMELESS (timeless circadian regulator)
- TMEM183A (transmembrane protein 183A)
- TOP3A (DNA topoisomerase III alpha)
- TOP6BL (TOP6B like initiator of meiotic double strand breaks)
- TPM1 (tropomyosin 1)
- TRAPPC14 (trafficking protein particle complex subunit 14)
- TRH (thyrotropin releasing hormone)
- TRIM2 (tripartite motif containing 2)
- TRIM21 (tripartite motif containing 21)
- TTC33 (tetratricopeptide repeat domain 33)
- TUBA3C (tubulin alpha 3c)
- TUBA3D (tubulin alpha 3d)
- XDH (xanthine dehydrogenase)
- ZHX3 (zinc fingers and homeoboxes 3)

Decreased expression (100):
- ABCA5 (ATP binding cassette subfamily A member 5)
- ABHD18 (abhydrolase domain containing 18)
- ABLIM3 (actin binding LIM protein family member 3)
- ADAM15 (ADAM metallopeptidase domain 15)
- AMDHD2 (amidohydrolase domain containing 2)
- ARHGEF10L (Rho guanine nucleotide exchange factor 10 like)
- ARHGEF3 (Rho guanine nucleotide exchange factor 3)
- ATAD2B (ATPase family AAA domain containing 2B)
- ATG7 (autophagy related 7)
- BAHD1 (bromo adjacent homology domain containing 1)
- BEX4 (brain expressed X-linked 4)
- BPGM (bisphosphoglycerate mutase)
- CARD8 (caspase recruitment domain family member 8)
- CASKIN2 (CASK interacting protein 2)
- CBX4 (chromobox 4)
- CCDC85C (coiled-coil domain containing 85C)
- CDK5RAP2 (CDK5 regulatory subunit associated protein 2)
- CDR2L (cerebellar degeneration related protein 2 like)
- CEP170B (centrosomal protein 170B)
- CHKB (choline kinase beta)
- CLN6 (CLN6 transmembrane ER protein)
- CNNM4 (cyclin and CBS domain divalent metal cation transport mediator 4)
- COCH (cochlin)
- CPSF4 (cleavage and polyadenylation specific factor 4)
- CRISPLD2 (cysteine rich secretory protein LCCL domain containing 2)
- CTSK (cathepsin K)
- CYP2J2 (cytochrome P450 family 2 subfamily J member 2)
- DDX31 (DEAD-box helicase 31)
- DDX54 (DEAD-box helicase 54)
- DHX57 (DExH-box helicase 57)
- DYNC2I1 (dynein 2 intermediate chain 1)
- ECHDC3 (enoyl-CoA hydratase domain containing 3)
- EVPL (envoplakin)
- FBXW12 (F-box and WD repeat domain containing 12)
- FOSL1 (FOS like 1, AP-1 transcription factor subunit)
- FOXK2 (forkhead box K2)
- FSD1 (fibronectin type III and SPRY domain containing 1)
- GMIP (GEM interacting protein)
- GRWD1 (glutamate rich WD repeat containing 1)
- GTF2IRD1 (GTF2I repeat domain containing 1)
- HSD17B1 (hydroxysteroid 17-beta dehydrogenase 1)
- IGSF1 (immunoglobulin superfamily member 1)
- IKZF5 (IKAROS family zinc finger 5)
- IMPACT (impact RWD domain protein)
- INPPL1 (inositol polyphosphate phosphatase like 1)
- IRF2 (interferon regulatory factor 2)
- IRF9 (interferon regulatory factor 9)
- KAT2A (lysine acetyltransferase 2A)
- LIN7B (lin-7 cell polarity scaffold B)
- LMCD1 (LIM and cysteine rich domains 1)
- LOC100272216
- LRP3 (LDL receptor related protein 3)
- MAPK12 (mitogen-activated protein kinase 12)
- METTL25B (methyltransferase like 25B)
- MICALL2 (MICAL like 2)
- MINDY1 (MINDY lysine 48 deubiquitinase 1)
- MPI (mannose phosphate isomerase)
- MTMR12 (myotubularin related protein 12)
- MXD3 (MAX dimerization protein 3)
- NDRG4 (NDRG family member 4)
- NDUFAF7 (NADH:ubiquinone oxidoreductase complex assembly factor 7)
- OTUD3 (OTU deubiquitinase 3)
- PACS1 (phosphofurin acidic cluster sorting protein 1)
- PDLIM2 (PDZ and LIM domain 2)
- POP1 (POP1 ribonuclease P/MRP subunit)
- PPP6R1 (protein phosphatase 6 regulatory subunit 1)
- RAB5B (RAB5B, member RAS oncogene family)
- RANBP17 (RAN binding protein 17)
- RHBDF2 (rhomboid 5 homolog 2)
- RNF31 (ring finger protein 31)
- SCAMP4 (secretory carrier membrane protein 4)
- SCPEP1 (serine carboxypeptidase 1)
- SH2B3 (SH2B adaptor protein 3)
- SIL1 (SIL1 nucleotide exchange factor)
- SLC25A23 (solute carrier family 25 member 23)
- SLC66A2 (solute carrier family 66 member 2)
- SLC9A1 (solute carrier family 9 member A1)
- SMARCAL1 (SNF2 related chromatin remodeling annealing helicase 1)
- SMPD2 (sphingomyelin phosphodiesterase 2)
- SNX15 (sorting nexin 15)
- SP140L (SP140 like nuclear body protein)
- SPIDR (scaffold protein involved in DNA repair)
- SUZ12P1 (SUZ12 pseudogene 1)
- SYT17 (synaptotagmin 17)
- TBL1XR1 (TBL1X/Y related 1)
- TCTA (T cell leukemia translocation altered)
- TIMM50 (translocase of inner mitochondrial membrane 50)
- TRAF2 (TNF receptor associated factor 2)
- TRAF5 (TNF receptor associated factor 5)
- TRAF6 (TNF receptor associated factor 6)
- TRMT2A (tRNA methyltransferase 2A)
- TRPC4AP (transient receptor potential cation channel subfamily C member 4 associated protein)
- TUT7 (terminal uridylyl transferase 7)
- UBQLN4 (ubiquilin 4)
- VASH2 (vasohibin 2)
- ZNF350 (zinc finger protein 350)
- ZNF574 (zinc finger protein 574)
- ZNF675 (zinc finger protein 675)
- ZNF8 (zinc finger protein 8)
- ZSCAN9 (zinc finger and SCAN domain containing 9)
